BD-48-JW52_0.01uM
Homo sapiens, Harmonizome dataset NIBR DRUG-seq U2OS MoA Box Gene Expression Profiles

Dose=0.01uM, (R)-6-(4-(Morpholinomethyl)phenyl)-N-(1-phenylethyl)-7H-pyrrolo[2,3-d]pyrimidin-4-amine, Inhibitors of Signal Transduction Pathways;Receptor Tyrosine Kinase Inhibitors targeting EGFR, ERBB2, KDR (Novartis, 10158668)

Link: https://pubchem.ncbi.nlm.nih.gov/compound/10158668
Set type: drug perturbation
Association: gene-drug perturbation associations by differential expression of gene following drug perturbation
Measurement: gene expression by RNA-seq

Increased expression (6):
- CSNK2B (casein kinase 2 beta)
- APRT (adenine phosphoribosyltransferase)
- TIMM8B (translocase of inner mitochondrial membrane 8 homolog B)
- QTRT1 (queuine tRNA-ribosyltransferase catalytic subunit 1)
- CSNK1E (casein kinase 1 epsilon)
- NME1 (NME/NM23 nucleoside diphosphate kinase 1)

Decreased expression (3):
PRKCZ, HSD17B4, TP53I13
